Organism: Rattus norvegicus
Source: Enrichr library DrugMatrix
Set type: genes differentially expressed in rat or human cells and tissues after a compound
Resource: https://ntp.niehs.nih.gov/drugmatrix/

Up-regulated or higher (311):
Mrfap1, Eif3h, LOC690109, Kgd4, Pdk4, Acat1, Slc25a4, Rbpms2, Cisd1, Tmed10, Timp2, Tnfrsf12a, Cox8b, Cd36, LOC120102456, Suclg1, Plaat3, Mrpl16, Atp5mc1, Dram2, Habp4, Rarres2, Ehd4, Mrpl45, Inha,
Cops9, Napa, Retsat, Park7, Mat2b, Clic5, Atp5f1c, Rpl10a, Asic3, Apoo, Nudt16l1, Ctnnal1, Hmgn1, Mtx2, Cpt1a, Armc10, C7h8orf82, Rpl39, Churc1, Calm3, Ppp1ca, Tsc22d4, Snrpb, C10h1orf35, Bri3,
Tmem38a, Nudt4, Cstb, Hadhb, Ndufb7, Rpl6, Mrps12, Tcp1, Tsen34, Rps10, Anapc5, Slc2a4, Coq10a, Cdh13, Pgm5, Dnajc8, Hibadh, Tomm20, Rgs5, Auh, Aldh6a1, Tmem126a, Arl8b, Nedd4, Fhl1,
Rps8, Arl2bp, Aifm1, Wdr83os, Timm17a, Cox17, Banf1, Psenen, Esd, Txn1, Psmd4, Tns1, Cct2, Emc6, Clcn1, Xirp1, Mrpl30, Mrpl10, Akr1a1, HIAT1, Eef1b2, Gspt1, Scn7a, Entrep1, Folr1,
Ndufs2, RGD1561181, Usp28, Cyb5b, Cycs, Mgp, Kmt5c, Sgcb, LOC100910558, Slc25a20, Npm1, Ppp1r18, Ccl2, Pcbp1, Vdac3, Coq7, Fam162a, Tmem256, Pcbp4, Bhlhe41, Wls, Hspe1, Sfr1, Ndufa3, Fhl2,
Micos10, Uba3, Sf3b2, Prps1, Med1, Podxl, Serf2, Rps20, Ube2j2, Cdc42ep3, Gatad2b, Glul, Tagln, Mrpl53, Gbe1, Hadh, Amfr, Tmem147, Tpm2, Rraga, Tcea3, Rpsa, Ndufa5, Tmem11, Crat,
Atp5f1a, Igfbp6, Ppp2cb, Lmcd1, Ddit4l, Oxa1l, Uqcc1, Rps3a, Coa5, Ndufb5, Csde1, Itga7, Rps11, Hspb7, Acadvl, Polr2i, Myl3, Ccdc47, Cxxc5, Nr1d2, Sln, Rpl12, C1qbp, Hbs1l, Arl6ip5,
Atp5po, Atp1b1, RGD1563521, Egln1, Tspan3, Mrpl3, Cox10, Rnasek, Zfand6, Polr2c, Acsl1, Rab11b, Rpl21, Txnip, Gabarap, Rnps1, Ybx3, Tnfsf12, Tceal8, Ppp2ca, Pacc1, Ciao2b, Timm21, Sdhd, Sod1,
Decr1, Sypl1, Rtl8a, Pcca, Rnase4, Ckm, Puf60, Rpl23, Ciapin1, Sumo3, Ugp2, Immt, Cd63, Rhoa, Tubb4b, Clu, Etfb, Dst, Ppp2r1b, Ptgr2, Nr0b2, Atad1, Rab21, Zdhhc4, Mrpl18,
Vdac2, Ankmy2, Rangrf, Lamp2, Uqcrh, Ppa1, Cdk11bl1, Mif, Rpl32, Pnpla2, Mrps7, Aqp7, Pccb, Ube2g1, S100a4, Ephx2, C20h6orf136, Acaa2, Prr14, Fbl, Arl1, Mrps25, Rnf10, Lgals3, Sar1b,
Mrps35, Fitm2, Pkig, Trim72, Acox1, Lypla2, Gda, Thada, Tcp11l2, Srsf5, Rps17, Pole4, Rock2, Eef1g, Ywhag, Gars1, Hspb6, Hmga2, Bag3, Bfar, Dusp2, Ccnt2, Fam111a, Bud31, Ndufaf8,
Coprs, Ccl6, Tomm22, Pgap6, Stat3, Eif3g, Ndufb11, Lsm14a, Etf1, Wbp2, Clpx, Uxt, Mrpl41, Rbpms, Eif5, Mfge8, Tmod1, Nisch, Cavin1, Hnrnpk, Gja1, Trnt1, Sdhb, Plbd1, Tbca,
Dusp7, Rps15, Pxmp2, Oxr1, Psma1, Myadm, Ube2l3, Anp32a, Ptpn11, Kcna2, Rpl29

Down-regulated or lower (289):
Abi3bp, Abra, Acadl, Acadm, Acads, Acta1, Acta2, Agrn, Ak3, Akr1b1, Akt1, Alas1, Alas2, Alpk3, Ankrd10, Ankrd9, Ap1s2, Araf, Arap1, Arhgap21, Arid2, Armcx3, Atp5mc3, Atp5pb, Babam2,
Bckdhb, Bckdk, Bmal1, Bola3, Bsg, Btg2, Bzw1, Bzw2, C1h19orf81, Camk1, Canx, Card19, Casq1, Casq2, Cav1, Cavin2, Cavin3, Ccdc141, Ccdc80, Ccn2, Ccng1, Ccni, Cd74, Cdv3l1, Cep85,
Chchd3, Cidea, Clic2, Clns1a, Clybl, Col4a1, Col4a5, Col5a3, Cox5a, Cox6a2, Cox7b, Cpt1b, Cryab, Csrp3, Cxcl11, Dab2ip, Dcn, Dennd2b, Dennd5a, Depp1, Dhrs11, Dhrs7c, Dlc1, Dnaaf9, Dnajc15,
Dnpep, Dsp, Dusp3, Dusp8, Dyrk2, Eef2, Efr3a, Ehd2, Eln, Enc1, Fabp4, Fahd2a, Fam120a, Fblim1, Fbln5, Fbxw5, Fgf9, Fos, Fth1, Gamt, Gclm, Get4, Gfm1, Glod5, Gpc1,
Gsta2, Hcfc1r1, Hmgn3, Hopx, Hprt1, Hrc, Hrg, Hspa5, Hspb8, Htra3, Ibsp, Ifngr1, Igfbp5, Il2rg, Irf7, Isca1, Itgb1bp2, Jtb, Kat2b, Kcnk3, Kcnt1, Kiaa1191, Klf4, Kmt2b, Lamb2,
Lamp1, Lamtor1, Ldb3, Ldha, Ldhal1, Lmod2, LOC100910973, LOC120101643, Lypla1, Macrod1, Map1a, Map4k3, Marcks, Mavs, Mdh2, Mef2a, Mims1, Mlip, Mmp15, Mpc1, Mpnd, Mrpl15, Mrpl28, Mrps23, Mtus1,
Mybpc3, Myh9, Naxe, Ncoa1, Ndrg4, Ndufa10l1, Ndufb10, Ndufb8, Ndufs7, Nek7, Nexn, Nfib, Nid2, Nlgn2, Nme2, Nnt, Nomo1, Nptxr, Nrep, Obscn, Pacsin2, Paqr6, Pcdh19, Pdia3, Pdlim1,
Pecr, Penk, Per1, Pfdn5, Pgam1, Pgk1, Pgp, Phpt1, Pkdcc, Pkp2, Pla2g5, Plat, Plec, Plekhf1, Plxnd1, Pnrc1, Popdc2, Ppfibp1, Ppif, Ppp1cc, Ppp1r3c, Prdx2, Prp2, Prph, Psma6,
Psme1, Psme4, Ptp4a3, Rab11a, Rab11fip5, Resf1, Retreg1, RGD1564906, Rmi1, Rpl10, Rps19, Rps6, Rrad, S100a16, Samm50, Schip1, Scn1b, Scp2, Sdcbp, Selenof, Selenop, Selenow, Sert1, Sh3bgr, Shank3,
Slain2, Slc12a7, Slc25a3, Slc38a2, Slc48a1, Slc4a1ap, Sltm, Smad5, Sorbs2, Sox18, Sparc, Spink8, Sptbn1, Srsf11, Stard7, Stmn1, Strip1, Sub1, Sulf2, Tacr1, Tarbp2, Tcf4, Tfrc, Tgm2, Tie1,
Timm8a1, Timp4, Tle5, Tln1, Tmcc2, Tmem14c, Tmem222, Tmem223, Tmem82, Tnni3, Tnni3k, Tob2, Tpm1, Tppp3, Tprg1l, Tpt1, Trappc2l, Trim35, Tsc22d1, Tspan12, Tuba1b, Tyrobp, Ube2b, Ubr5, Unc119,
Uqcrc2, Urod, Use1, Vegfa, Vegfb, Vim, Vps51, Wapl, Wbp1l, Wdr13, Wsb2, Xab2, Zeb1, Zfp36l1

Gene list: 123-Trichloropropane-108 mg/kg in CMC-Rat-Heart-5d
